Gene list: LJP005 MDAMB231 24H-WH-4-025-3.33
Species: Homo sapiens
Database: Enrichr library LINCS L1000 Chem Pert
Set type: genes differentially expressed after treatment with a drug or compound
Resource: https://clue.io/

Up-regulated or higher (37):
ALDOC, AQP1, CA12, CH25H, CTSH, EGFL6, ENPP2, FGFR2, FOXO4, FZD7, GLUL, HSPB8, ID2, IQGAP2, NIPSNAP1, NUPR1, PBXIP1, PDGFRA, PER1, PLPP3, PPL, PRUNE1, PTN, SELENOP, SFTPA2,
SLC2A3, SLC7A8, SOD2, STC2, STON1, SULT1A1, TFF3, TLE4, TPP1, TWIST1, TXNIP, VCAN

Down-regulated or lower (43):
- ANXA1 (annexin A1)
- ARHGAP29 (Rho GTPase activating protein 29)
- AXL (AXL receptor tyrosine kinase)
- BZW1 (basic leucine zipper and W2 domains 1)
- CCN2 (cellular communication network factor 2)
- CDCA4 (cell division cycle associated 4)
- COMP (cartilage oligomeric matrix protein)
- CSE1L (chromosome segregation 1 like)
- CYCS (cytochrome c, somatic)
- FABP5 (fatty acid binding protein 5)
- FOS (Fos proto-oncogene, AP-1 transcription factor subunit)
- FOSL1 (FOS like 1, AP-1 transcription factor subunit)
- GGH (gamma-glutamyl hydrolase)
- GPRC5A (G protein-coupled receptor class C group 5 member A)
- IFRD2 (interferon related developmental regulator 2)
- ITGA6 (integrin subunit alpha 6)
- JPT1 (Jupiter microtubule associated homolog 1)
- KPNA2 (karyopherin subunit alpha 2)
- MAPKAPK3 (MAPK activated protein kinase 3)
- MELK (maternal embryonic leucine zipper kinase)
- MICAL2 (microtubule associated monooxygenase, calponin and LIM domain containing 2)
- MT1E (metallothionein 1E)
- MT1F (metallothionein 1F)
- MT1H (metallothionein 1H)
- MT1HL1 (metallothionein 1H like 1)
- MT1X (metallothionein 1X)
- MYBL1 (MYB proto-oncogene like 1)
- NET1 (neuroepithelial cell transforming 1)
- NPDC1 (neural proliferation, differentiation and control 1)
- OAT (ornithine aminotransferase)
- PARP2 (poly(ADP-ribose) polymerase 2)
- PLAC8 (placenta associated 8)
- PLK1 (polo like kinase 1)
- POLE2 (DNA polymerase epsilon 2, accessory subunit)
- PRKCA (protein kinase C alpha)
- PRPF4 (pre-mRNA splicing tri-snRNP complex factor PRPF4)
- RANBP1 (RAN binding protein 1)
- REG1A (regenerating family member 1 alpha)
- RRM2 (ribonucleotide reductase regulatory subunit M2)
- SDC1 (syndecan 1)
- TM4SF1 (transmembrane 4 L six family member 1)
- TUBA4A (tubulin alpha 4a)
- TUBB4B (tubulin beta 4B class IVb)
